Gene list: Epirubicin
Species: Homo sapiens
Database: Enrichr library LINCS L1000 Chem Pert Consensus Sigs
Set type: genes differentially expressed after treatment with a drug or compound
Resource: https://maayanlab.cloud/sigcom-lincs/#/Download

Up-regulated or higher (246):
DDX60, CXCL10, ZMAT3, ADI1, INPP1, ALDH1A3, GCH1, TTC39A, ALDH5A1, ENO3, TSPAN3, PCSK6, TGFA, IFI27, PIGT, TP53I3, CKM, TPBG, KLF4, FBN1, CXCL11, RPS27L, RAD51C, PPP2R3C, ABAT,
CEMIP2, SEMA3C, ACSL5, BTG2, CPE, TYMS, APOL1, LAMP3, CLEC2B, FXYD3, MAF, KRT13, ATP1B3, BANK1, RSAD2, CLU, ATF5, ISG20, TST, DECR1, DRC9, ERAP1, GZMB, LOXL2, ANAPC13,
SP110, CHN2, GHITM, BTG3, RETSAT, HERC5, GZMA, ITGB5, HERC6, FZD6, CD9, DACH1, RGCC, CCL5, CCDC90B, SERPINE2, CDKN1A, TMEM45A, DDB2, MEIS1, PSMB9, GRN, UCP2, SEL1L3, IGFBP2,
ECM1, NID1, PBX3, RBKS, IFI44L, NT5E, CTSV, RNF167, ERLIN2, CPM, CAMK2N1, EGFL6, UBE2A, FBP1, KRT6A, PRSS23, GALC, ATP10D, TRIM22, SLFN12, FCGRT, BECN1, PCLAF, ASPH, RAMP1,
PNP, IFITM1, ATP5F1E, COL4A5, CYB5R1, PEG3, TIGAR, CRYBG1, IFIT1, DMPK, PERP, CTSL, VOPP1, BLNK, GSTZ1, STAMBP, SESN1, SLC38A1, ANXA5, CLGN, PLXNB2, IL1B, ACLY, NGRN, PSMB8,
GSTM3, TNNC1, CEACAM6, IGFBP5, FGFR3, EIF5A, RPN2, STC1, JAM2, FAS, HLA-C, RBP1, PIK3R3, LRPAP1, GOLM1, DKK2, KCNJ2, PKP1, ABHD3, BASP1, HEXA, ATP2A2, SPRR1B, GAD1, IFITM3,
SPATS2L, UBE3B, WSB2, PDE10A, TP53, OAS3, KRT5, F2R, ATP10B, TXNIP, MOSPD1, HLA-F, IDH2, OAS1, LSR, CCND2, CSF2RB, GALE, FANCI, MYL6B, IDO1, APOBEC3G, HACD1, HLA-B, OAS2,
GLG1, PLOD2, TAP1, TPM2, RASGRP1, P4HTM, PIDD1, RRM2, ISG15, TKTL1, IL1RN, CADM1, NCF2, STOM, FKBP11, ABCB6, G0S2, RRP12, F8, COL15A1, OASL, SLC26A3, MMP12, APLP2, ACKR3,
PLAT, CD52, GAA, CCL4, LEF1, IFI6, FST, AQP3, GALNT12, STAT1, MDK, PRPS2, BSG, CCP110, GBP1, CXCL13, ZWINT, CXCR4, IFT25, ROBO1, AGR2, ARHGAP1, YBX3, KRT8, MRPL33,
S100A10, COL5A2, S100A7, IL13RA2, RER1, MYBL2, IFI35, MX1, IFIT2, IFI44, SLC7A5, LIG1, PBLD, FDXR, ATXN1, DBI, CES2, APOLD1, P4HA2, CKB, MYCBP

Down-regulated or lower (249):
ABCA8, ABCF3, ADIRF, ADNP2, AHNAK, AHNAK2, AKR1C2, AMD1, AMDHD2, ANG, ANGPT1, ANKRD27, APC, APEX1, APOD, ARG1, ARHGEF10, ARHGEF7, ASPM, AUTS2, BAALC, BAG5, BBOX1, BCL7B, BUB1,
C3, CANT1, CCDC59, CCN3, CCNA2, CCNB2, CCNF, CD14, CD200, CDC20, CDC42EP4, CDCA3, CDCA4, CDH18, CDH19, CDK7, CDR2, CDS2, CEACAM8, CENPE, CENPF, CFD, CHD1, CHERP, CHI3L1,
CLDN3, CLDN4, COG2, CRLF3, CX3CR1, CXCL12, CXCL14, DBF4, DDIT4, DDX10, DDX39A, DLGAP5, DNAJB1, DNTT, DPYD, EDNRB, EFEMP1, EIF4B, ELANE, ENC1, FAM171A1, FASTKD5, FBL, FOLR1, FOXC1,
FOXJ3, FRZB, FXYD5, GABPB1, GABRP, GAL, GAP43, GAS2, GPM6B, GUCY1A1, HAS2, HERPUD1, HMG20B, HMGCR, HMGCS1, HMOX1, HSPA6, HTR3A, ICE1, ID1, IDI1, IER2, IER3, IMP3, INSIG1,
ISLR, ITGBL1, JCHAIN, JMJD6, KAZN, KCNN2, KCNN4, KHDRBS3, KIF14, KIF18A, KIF1B, KIF20A, KIF23, KLF6, KLK6, KPNA2, KRT7, LBR, LPAR6, LSS, LTBP2, LTF, LUM, MAP1A, MAP1S,
MAPT, MKI67, MMP7, MRPL12, MRPL15, MRPS2, MRPS30, MS4A3, MSL2, MSMO1, MYC, NAMPT, NARF, NARS2, NCALD, NCK1, NDUFAF4, NEFM, NET1, NFIL3, NFKBIA, NME4, NNMT, NOL11, NRN1,
NRXN1, NTRK2, NUP50, NXT1, PAFAH1B3, PARP2, PBK, PCGF1, PIAS1, PIR, PLEKHF2, PLK1, PLP1, PMP2, POLR1D, POLR3G, PPFIBP1, PPRC1, PROM1, PRPSAP1, PSMG2, PSRC1, PTEN, PTP4A2, PTX3,
PUF60, PWP1, PYCR1, RANBP6, RBM7, RGS4, RHOB, RLF, RNF38, RNMT, RPL10, RPP38, RREB1, RRP1B, RSAD1, RSL24D1, S100A12, S100B, SATB2, SCGB1D2, SCGB2A2, SCRG1, SEC24B, SERTAD2, SETD5,
SLC38A2, SLC6A15, SLPI, SMAD1, SMAD4, SMAD7, SOCS6, SORBS2, SORL1, SOX4, SPHK1, SPRY2, ST3GAL6, STAM, STX1A, TACSTD2, TAGLN, TASOR2, TBCD, TCERG1, TCN1, TIMM9, TIPARP, TKT, TMEM267,
TPST1, TRAPPC3, TRIP10, TTK, U2AF1, UBE2I, UBE2S, UCK2, UGCG, USP7, USPL1, VANGL1, VCAM1, VGLL4, VPS51, WASL, YTHDF1, YWHAH, ZFP36L2, ZMYM1, ZNF146, ZNF263, ZNF277, ZNF394
